Organism: Homo sapiens
Source: Harmonizome dataset Tahoe Therapeutics Tahoe 100M Perturbation Atlas
Set type: drug perturbation
Association: gene-drug perturbation associations by differential expression of gene following drug perturbation
Measurement: gene expression by RNA-seq

Increased expression (100):
IGFBP3 EGFR EFNA5 PLEC SMAD3 ABTB3 MPRIP HSPA8 LOC112694756 TGM2 AGO2 CHST11 HMGA2 ZMIZ1 SEPTIN9 SRRM2 GBE1 BMP6 IMMP2L NDRG1 DOCK5 MCL1 INTS6 PMM2 FLNA
ERGIC1 MAP4K4 HLA-C THSD4 RUNX1 CLMP GREB1L SF3B1 RNF213 PRRC2A MT2A SYNE2 GULP1 FMNL2 LAMA5 PITPNM2 ATXN1 ATXN2L TBC1D22A PPARD KDM4B CAMK1D EIF4H VAV2 BCL9L
CEACAM1 NCOR2 TMC5 ZBTB20 PLEKHA6 SPRY4 CUL4A RALGAPA2 FN1 MYO19 LOXL2 BRD2 VKORC1L1 HELZ2 UBE3C ARHGEF10 PCF11 ASCC3 BICD1 SEC24C PFKFB3 DNM2 GSPT1 OGDH ANTXR2
HIVEP2 ATG7 NECTIN1 DOCK1 HNRNPH1 ARHGAP23 AEBP2 MTUS1 SND1 LNPEP NRDC POU2F2 CALM1 EEF2 SURF4 CLMN SAFB2 MX1 CFLAR EIF4G3 XRCC5 SAMD4A NIBAN2 SMYD3 PRELID2

Decreased expression (100):
- SMURF1 (SMAD specific E3 ubiquitin protein ligase 1)
- ARPC1B (actin related protein 2/3 complex subunit 1B)
- KLK10 (kallikrein related peptidase 10)
- YWHAZ (tyrosine 3-monooxygenase/tryptophan 5-monooxygenase activation protein zeta)
- GAPDH (glyceraldehyde-3-phosphate dehydrogenase)
- LAMC2 (laminin subunit gamma 2)
- UBC (ubiquitin C)
- TPT1 (tumor protein, translationally-controlled 1)
- TMSB10 (thymosin beta 10)
- ITGB1 (integrin subunit beta 1)
- POTEF (POTE ankyrin domain family member F)
- ARPC1A (actin related protein 2/3 complex subunit 1A)
- PABPC1 (poly(A) binding protein cytoplasmic 1)
- BAIAP2L1 (BAR/IMD domain containing adaptor protein 2 like 1)
- RIOK3 (RIO kinase 3)
- PTMA (prothymosin alpha)
- F3 (coagulation factor III, tissue factor)
- ITPRID2 (ITPR interacting domain containing 2)
- DHRS9 (dehydrogenase/reductase 9)
- RABGEF1 (RAB guanine nucleotide exchange factor 1)
- ITGA2 (integrin subunit alpha 2)
- LMO7 (LIM domain 7)
- CD55 (CD55 molecule (Cromer blood group))
- S100A10 (S100 calcium binding protein A10)
- CALM2 (calmodulin 2)
- LMTK2 (lemur tail kinase 2)
- ERRFI1 (ERBB receptor feedback inhibitor 1)
- VIM (vimentin)
- LAMB3 (laminin subunit beta 3)
- HMGA1 (high mobility group AT-hook 1)
- DSG2 (desmoglein 2)
- EPS8 (EGFR pathway substrate 8, signaling adaptor)
- ASPH (aspartate beta-hydroxylase)
- PGK1 (phosphoglycerate kinase 1)
- UBA6 (ubiquitin like modifier activating enzyme 6)
- SPAG9 (sperm associated antigen 9)
- PARD3 (par-3 family cell polarity regulator)
- TXNIP (thioredoxin interacting protein)
- ITGA6 (integrin subunit alpha 6)
- SLMAP (sarcolemma associated protein)
- PERP (p53 apoptosis effector related to PMP22)
- TAX1BP1 (Tax1 binding protein 1)
- TXNRD1 (thioredoxin reductase 1)
- KCNK1 (potassium two pore domain channel subfamily K member 1)
- MXD1 (MAX dimerization protein 1)
- ARPC2 (actin related protein 2/3 complex subunit 2)
- CEACAM6 (CEA cell adhesion molecule 6)
- LPGAT1 (lysophosphatidylglycerol acyltransferase 1)
- LDHA (lactate dehydrogenase A)
- LAMA4 (laminin subunit alpha 4)
- RAB7A (RAB7A, member RAS oncogene family)
- PTPN12 (protein tyrosine phosphatase non-receptor type 12)
- UPP1 (uridine phosphorylase 1)
- PRSS3 (serine protease 3)
- RPS2 (ribosomal protein S2)
- TMBIM1 (transmembrane BAX inhibitor motif containing 1)
- S100A6 (S100 calcium binding protein A6)
- PLAUR (plasminogen activator, urokinase receptor)
- RAB1A (RAB1A, member RAS oncogene family)
- SNX9 (sorting nexin 9)
- HSP90B1 (heat shock protein 90 beta family member 1)
- TPM4 (tropomyosin 4)
- TM4SF1 (transmembrane 4 L six family member 1)
- VEZT (vezatin, adherens junctions transmembrane protein)
- SLC35F3 (solute carrier family 35 member F3)
- CORO1C (coronin 1C)
- SBF2 (SET binding factor 2)
- MUC17 (mucin 17, cell surface associated)
- RNASE1 (ribonuclease A family member 1, pancreatic)
- LY6E (lymphocyte antigen 6 family member E)
- CEACAM5 (CEA cell adhesion molecule 5)
- CAB39 (calcium binding protein 39)
- GPRC5A (G protein-coupled receptor class C group 5 member A)
- B2M (beta-2-microglobulin)
- AKAP13 (A-kinase anchoring protein 13)
- PPP2R2A (protein phosphatase 2 regulatory subunit Balpha)
- RPL8 (ribosomal protein L8)
- BLZF1 (basic leucine zipper nuclear factor 1)
- DIAPH2 (diaphanous related formin 2)
- RPL12 (ribosomal protein L12)
- RBM39 (RNA binding motif protein 39)
- ADAM9 (ADAM metallopeptidase domain 9)
- EZR (ezrin)
- UBE2D3 (ubiquitin conjugating enzyme E2 D3)
- RTN4 (reticulon 4)
- NPSR1 (neuropeptide S receptor 1)
- S100A11 (S100 calcium binding protein A11)
- AHNAK (AHNAK nucleoprotein)
- EMP1 (epithelial membrane protein 1)
- ESYT2 (extended synaptotagmin 2)
- ACTR3 (actin related protein 3)
- CTNND1 (catenin delta 1)
- TRA2A (transformer 2 alpha homolog)
- CALU (calumenin)
- OPTN (optineurin)
- GOLGA4 (golgin A4)
- GLS2 (glutaminase 2)
- CHCHD2 (coiled-coil-helix-coiled-coil-helix domain containing 2)
- WASF2 (WASP family member 2)
- FGD4 (FYVE, RhoGEF and PH domain containing 4)

Set: Elagolix sodium_AsPC-1
Elagolix sodium perturbation in AsPC-1 cell line (Tahoe Therapeutics)
